Gene set: GSE217162 0 V 2 NIVOLUMAB MOUSE
Species: Mus musculus
Database: Enrichr library RummaGEO DrugPerturbations 2025
Study: GSE217162
Set type: genes differentially expressed after treatment with a drug or compound
Resource: https://rummageo.com/

Up-regulated or higher (36):
Skp1, Atp5mj, Tma7, Immp1l, Mrpl33, Vcf2, Coxfa4, Fabp7, Cox7b, Pet100, Atp5me, Tmem256, Abracl, Ciao2a, Dynlt3, Uqcrh, Folr2, Atp5f1e, Ndufb1, Rbis, Mrpl42, Atp5pf, Ccr1, Tmem167, Gpx8,
SERF1B, Selenof, Msr1, Spryd7, C1d, Uqcrb, Psma3, Pdcd10, Ccng1, Bbip1, Sptssa
